Organism: Homo sapiens
Source: Harmonizome dataset Tahoe Therapeutics Tahoe 100M Perturbation Atlas
Set type: drug perturbation
Association: gene-drug perturbation associations by differential expression of gene following drug perturbation
Measurement: gene expression by RNA-seq

Increased expression (100):
- ZC3HAV1 (zinc finger CCCH-type containing, antiviral 1)
- HSP90B1 (heat shock protein 90 beta family member 1)
- LAMA4 (laminin subunit alpha 4)
- PTEN (phosphatase and tensin homolog)
- EGFR (epidermal growth factor receptor)
- SMAD3 (SMAD family member 3)
- RASAL2 (RAS protein activator like 2)
- ESYT2 (extended synaptotagmin 2)
- RERE (arginine-glutamic acid dipeptide repeats)
- ABLIM1 (actin binding LIM protein 1)
- SSH2 (slingshot protein phosphatase 2)
- IFIT2 (interferon induced protein with tetratricopeptide repeats 2)
- GBE1 (1,4-alpha-glucan branching enzyme 1)
- DSCAM (DS cell adhesion molecule)
- IGF2BP2 (insulin like growth factor 2 mRNA binding protein 2)
- PMEPA1 (prostate transmembrane protein, androgen induced 1)
- ITCH (itchy E3 ubiquitin protein ligase)
- MMAB (metabolism of cobalamin associated B)
- MTUS1 (microtubule associated scaffold protein 1)
- ADAM10 (ADAM metallopeptidase domain 10)
- TP53BP2 (tumor protein p53 binding protein 2)
- DUSP5 (dual specificity phosphatase 5)
- MYOF (myoferlin)
- PTGS2 (prostaglandin-endoperoxide synthase 2)
- GRB10 (growth factor receptor bound protein 10)
- FLNB (filamin B)
- ERRFI1 (ERBB receptor feedback inhibitor 1)
- MGAT5 (alpha-1,6-mannosylglycoprotein 6-beta-N-acetylglucosaminyltransferase)
- IFIH1 (interferon induced with helicase C domain 1)
- GPCPD1 (glycerophosphocholine phosphodiesterase 1)
- RALGAPA1 (Ral GTPase activating protein catalytic subunit alpha 1)
- RCOR1 (REST corepressor 1)
- GMDS (GDP-mannose 4,6-dehydratase)
- LYST (lysosomal trafficking regulator)
- MAP4K4 (mitogen-activated protein kinase kinase kinase kinase 4)
- ADAM9 (ADAM metallopeptidase domain 9)
- PCM1 (pericentriolar material 1)
- ATF6 (activating transcription factor 6)
- DTNA (dystrobrevin alpha)
- TMPRSS4 (transmembrane serine protease 4)
- FZR1 (fizzy and cell division cycle 20 related 1)
- TANC2 (tetratricopeptide repeat, ankyrin repeat and coiled-coil containing 2)
- KCNMA1 (potassium calcium-activated channel subfamily M alpha 1)
- ATP2B4 (ATPase plasma membrane Ca2+ transporting 4)
- CTDSPL2 (CTD small phosphatase like 2)
- MACF1 (microtubule actin crosslinking factor 1)
- PHF21A (PHD finger protein 21A)
- ITSN2 (intersectin 2)
- GIGYF2 (GRB10 interacting GYF protein 2)
- OASL (2'-5'-oligoadenylate synthetase like)
- PMAIP1 (phorbol-12-myristate-13-acetate-induced protein 1)
- PEAK1 (pseudopodium enriched atypical kinase 1)
- ARHGAP26 (Rho GTPase activating protein 26)
- ARHGAP21 (Rho GTPase activating protein 21)
- PCBP2 (poly(rC) binding protein 2)
- TMOD3 (tropomodulin 3)
- ANKRD17 (ankyrin repeat domain 17)
- IGF2BP3 (insulin like growth factor 2 mRNA binding protein 3)
- ADAMTS6 (ADAM metallopeptidase with thrombospondin type 1 motif 6)
- SLK (STE20 like kinase)
- SKAP2 (src kinase associated phosphoprotein 2)
- GDNF (glial cell derived neurotrophic factor)
- FOXJ3 (forkhead box J3)
- B4GALT5 (beta-1,4-galactosyltransferase 5)
- SRPK2 (SRSF protein kinase 2)
- SLC2A3 (solute carrier family 2 member 3)
- TPD52 (tumor protein D52)
- TOP1 (DNA topoisomerase I)
- NSD3 (nuclear receptor binding SET domain protein 3)
- RIN2 (Ras and Rab interactor 2)
- KIRREL1 (kirre like nephrin family adhesion molecule 1)
- ARFGEF1 (ARF guanine nucleotide exchange factor 1)
- CDK14 (cyclin dependent kinase 14)
- KMT2E (lysine methyltransferase 2E (inactive))
- CLASP2 (cytoplasmic linker associated protein 2)
- FAM13A (family with sequence similarity 13 member A)
- GNB1 (G protein subunit beta 1)
- SBF2 (SET binding factor 2)
- HIVEP3 (HIVEP zinc finger 3)
- KDM6A (lysine demethylase 6A)
- SQSTM1 (sequestosome 1)
- NAALADL2 (N-acetylated alpha-linked acidic dipeptidase like 2)
- ANO6 (anoctamin 6)
- FMNL2 (formin like 2)
- PDLIM5 (PDZ and LIM domain 5)
- KTN1 (kinectin 1)
- ASAP2 (ArfGAP with SH3 domain, ankyrin repeat and PH domain 2)
- SIK3 (SIK family kinase 3)
- SETD5 (SET domain containing 5)
- RPS12 (ribosomal protein S12)
- GFPT1 (glutamine--fructose-6-phosphate transaminase 1)
- CYRIB (CYFIP related Rac1 interactor B)
- SMOC1 (SPARC related modular calcium binding 1)
- SPRED2 (sprouty related EVH1 domain containing 2)
- FRMD5 (FERM domain containing 5)
- SEMA4B (semaphorin 4B)
- GLCCI1 (glucocorticoid induced 1)
- ITGA6 (integrin subunit alpha 6)
- DCBLD2 (discoidin, CUB and LCCL domain containing 2)
- ITGA5 (integrin subunit alpha 5)

Decreased expression (100):
GAPDH ITGA2 PDE4D TMSB10 MYO1E AKAP12 VIM CEACAM6 POTEF NR3C1 SMYD3 F3 LMO7 ATOSA PHLDB2 ANTXR2 YWHAZ S100A9 TM4SF1 PHLDA1 ZNF217 BZW1 INHBA RICTOR PLAUR
SLC38A1 HNRNPU CSGALNACT1 RAB11FIP1 CEACAM5 ITGB1 WSB1 PTPN12 S100A10 VCAN RAD51B BIRC6 STC1 RNF213 TMCC3 ANXA2 GRAMD2B HLA-A ASH1L NALF1 FN1 FNDC3B BACE2 ERO1A PNRC1
ZMYND8 RPL34 MACC1 LIMCH1 FTH1 IGFBP3 ATP1B1 GRAMD1B TXNIP MAST4 HLA-B SOX4 GLIS3 MYO5C AGAP1 PTMA BTG1 BAZ1A IFI16 MNAT1 HUWE1 CTNNB1 B2M KATNBL1 DSG2
OSMR CD44 SLC25A37 PATJ ZFAND6 DNAJC5 CEMIP EIF1 KCNH8 RPL35A BPTF BASP1 RRBP1 LOC112694756 POU2F1 UBE2E2 CDK13 RBM47 CPEB4 LPP TLK1 GCC2 PKM RPLP1 CDCP1

Set: Sinomenine_NCI-H2122
Sinomenine perturbation in NCI-H2122 cell line (Tahoe Therapeutics)
